CPC008 A549 6H-BRD-K98676510-10.0
Homo sapiens, Enrichr library LINCS L1000 Chem Pert

Set type: genes differentially expressed after treatment with a drug or compound
Resource: https://clue.io/

Up-regulated or higher (120):
ACADL, ACOX2, ACOX3, AIF1, AIRIM, AKR1C2, ALAS1, ALDH18A1, ALDOB, ANGEL2, APAF1, APIP, ARHGAP11A, ARL4C, ASS1, ATP2B2, ATP6V0A1, ATXN10, AZGP1, BAX, BIRC2, BNIP3, BPESC1, C10orf95, C2CD2L,
C6orf120, C9orf40, CALCRL, CAPRIN1, CCDC92, CCKBR, CCNA1, CCNA2, CD8B, CHCHD7, CHMP4A, CLEC4A, CNOT8, COCH, COL18A1, COL1A1, COL4A3, COPS7B, COPS8, CREG1, CRH, CXCL3, DDX19A, DDX27, DHRS12,
DICER1, DLEC1, DNAH3, DNASE1L3, DNMT3L, DRD1, DST, EGFR, ELK1, EPOR, F7, FAM53C, FBXO24, FBXO9, FGF14, FGFR2, FKBP3, FOSL2, FZD9, GADD45A, GALNT3, GHR, GNAI2, GNAI3, GOLGA1,
GTF2H3, GTSE1, HADHA, HBS1L, HMOX2, HNF4A, HSPA1L, HSPH1, IGHM, INSL4, ITGA4, ITGB4, KCNAB1, KCNQ1, KLHL26, MAP3K4, MELK, MLLT11, MPIG6B, NKAPD1, NOLC1, NPHP4, NR0B1, NR0B2, NR4A3,
NRG1, NUDCD3, P4HTM, PAGR1, PATJ, PLPBP, POGLUT2, PRKCQ, PTGES, PTPRC, RAB3GAP2, SCRN1, SLC17A7, TCP11L1, TEDC2, TRPM3, VCAM1, WASHC3, XK, ZNF586

Down-regulated or lower (118):
BAZ2A APOBEC3G ACTN4 KDELR2 CDHR1 GAPDH PCM1 TAF6 APEH HMGCS1 ECEL1 ERGIC3 CD81 NPC1 FDFT1 CDK5RAP3 PUS7L ZNF148 AURKA CTRB2 CYFIP2 B3GALT1 BTG3 TMCO1 CDC25B
BMP6 NRAS CDC42EP2 CDKN1C PAN2 USP14 CALM1 CAND2 XBP1 GRIN1 NUSAP1 CASKIN2 PLEKHH3 FBN1 IL27RA ERAP1 FHL2 HLA-DMA BAHCC1 CISD1 SNHG20 DPP3 NPAS2 ACSBG1 FOXF1
DPP6 PGRMC1 CDK10 ALX3 ARHGEF17 CLDN7 JMJD6 FTSJ1 GNA11 RPL18 LINC01565 NQO2 ATP6V1C1 AKT3 CRHR2 BTBD8 EPO DMAC2L BAMBI LYRM1 BRF2 TSKU ELK4 UTP25 DSP
FAM149B1 CAND1 ARMC9 EP300 AIMP2 DAXX CACNA1I BIN1 DNAH9 BMP4 SH3BP5 RGS10 RAC2 ARHGAP25 CASP10 BMP7 TMEM258 JPT2 AOX1 CD247 CLN3 RFX5 HNRNPA3P1 SPEN CREBBP
ALDOB BNC2 TLE6 LPGAT1 FKBP4 TMPRSS3 ADCY2 TATDN2 AASDHPPT FBXO11 MAPKAPK2 NOSIP ASMT CHD3 ERLIN1 ACSF2 ANKRD12 ATP6V1D
